Gene list: CRCGN008_HEPG2_24H:J23
Species: Homo sapiens
Database: Harmonizome dataset Carcinogenome Chemical Perturbation Carcinogenicity Signatures
Description: monoethylhexylphthalate 2.5 um perturbation at 24 h in HEPG2 (Carcinogenome)
Set type: small molecule perturbation
Association: gene-small molecule perturbation associations by differential expression of gene following small molecule perturbation
Measurement: gene expression by L1000 assay

Increased expression (28):
- HERC6 (HECT and RLD domain containing E3 ubiquitin protein ligase family member 6)
- CARMIL1 (capping protein regulator and myosin 1 linker 1)
- INPP4B (inositol polyphosphate-4-phosphatase type II B)
- ABCC5 (ATP binding cassette subfamily C member 5)
- MELK (maternal embryonic leucine zipper kinase)
- BACE2 (beta-secretase 2)
- NUDT9 (nudix hydrolase 9)
- ANO1 (anoctamin 1)
- SSBP2 (single stranded DNA binding protein 2)
- CXCR4 (C-X-C motif chemokine receptor 4)
- CHN1 (chimerin 1)
- PRKCH (protein kinase C eta)
- CGRRF1 (cell growth regulator with ring finger domain 1)
- PFKL (phosphofructokinase, liver type)
- NOSIP (nitric oxide synthase interacting protein)
- LPAR2 (lysophosphatidic acid receptor 2)
- HSPA1A (heat shock protein family A (Hsp70) member 1A)
- ZFP36 (ZFP36 zinc finger CCCH-type)
- TIAM1 (TIAM Rac1 associated GEF 1)
- MAPKAPK5 (MAPK activated protein kinase 5)
- DNAJB2 (DnaJ heat shock protein family (Hsp40) member B2)
- TBC1D31 (TBC1 domain family member 31)
- GPATCH8 (G-patch domain containing 8)
- WASF3 (WASP family member 3)
- APBB2 (amyloid beta precursor protein binding family B member 2)
- KAT6A (lysine acetyltransferase 6A)
- LAD1 (ladinin 1)
- STX1A (syntaxin 1A)

Decreased expression (23):
DERA HERPUD1 TSPAN4 IARS2 ILK RGS2 CCNB2 GNAS ATP6V1D TMCO1 DDX3Y FIS1 CD58 PCK2 FBXL12 H2AB2 PDZD2 APOE RDH8 FOS PPP1R2C CSAD CTSB
